Silenced gene: TMEM158
Species: Homo sapiens
Database: CM4AI KOLF21J CRISPRi Gene Perturbation Atlas, Harmonizome

Up-regulated genes (218):
ABCC11, ACTR10, ADAMTS2, ADGB, ADGRB1, ADGRG1, AHSG, ALK, ANGPTL6, ANKRD20A1, ATMIN, AWAT1, BAAT, BARX2, BATF, BHLHA9, BTBD16, C17orf113, C21orf140, C4BPA, CALCRL, CATSPER1, CCDC92B, CCN5, CCNA1,
CCNI2, CCR4, CDKN2B, CEBPE, CEP162, CEP295NL, CFAP299, CH25H, CHRNG, CIMAP1B, CIMIP7, CLEC5A, COL6A5, COL9A2, CPA2, CPSF4L, CPZ, CTLA4, CTSE, CTSO, CXCL16, CXorf65, CYP2W1, DDC, DLK2,
DLX6, DMP1, DMRTC1B, DSG4, DUOX2, DUSP4, E2F3, EGR3, EHF, ENO2, ENTHD1, EZHIP, FAM171B, FAM240C, FAM78A, FHL5, FIMP1, FN3K, FOLR3, FOSB, FPR1, FYB1, GABRD, GAGE12H, GAR1,
GATA1, GATA6, GFRAL, GJD4, GLUD2, GPD1, GPR108, GRK1, GUCY1A1, GZMM, H3-5, HBA1, HES3, HSF4, IGF2BP3, IGFBP3, IGIP, IL19, IL36R, IMPG1, IP6K3, IRAG2, IRX3, IRX4, KCNE4,
KCNK15, KCNV1, KEL, KLHL24, KRT17, KRTAP20-3, KRTAP5-7, LAMB3, LDLRAD1, LOC102724877, LOC124900192, LORICRIN, LRRC24, LRRC25, LRRC49, LY6K, LY75, LYVE1, MAB21L3, MAGEA2, MMP13, MOV10L1, MPP4, MRPL23, MS4A14,
MUC15, MYBPHL, MYOM3, NAA11, NKAIN1, NMUR2, NPC2, NPIPA6, NR2C2AP, OLIG2, OR10AG1, OR2A1, OR2L2, OR51G2, OR56A4, OR7D2, OR8A1, OSR1, PAGE4, PARD3, PCDHA2, PCDHB8, PCDHGB5, PDE7B, PF4V1,
PGAP3, PIH1D2, PITX1, PKN1, PNP, PNPO, PPP1R8, PRDM6, PSMG4, PTBP3, PTH, PTH1R, PTPN20, PYM1, RAX2, RHAG, RHCG, RRAGB, RTL9, RTP4, RWDD2A, S100A2, SAMD8, SBSN, SCRT2,
SHC3, SLC13A4, SLC22A11, SLC34A1, SLC6A1, SLC6A2, SLCO1B3, SNRK, SOX30, STMND1, STOX2, SUN5, SVOP, SYNGR4, TAFA3, TAS2R5, TBC1D23, TIMM23, TLR8, TMCO5A, TMEM11, TMEM270, TMPRSS12, TMPRSS13, TRIB2,
TRIM55, TRIM67, TSSK4, TTC27, TTLL9, UBP1, UGGT1, UMODL1, VAV1, WNT10B, YBX2, YIPF7, ZDHHC1, ZMYND10, ZNF475, ZNF688, ZNF726, ZNF777
